# CPC014 VCAP 24H-s1018-10.0

Organism: Homo sapiens
Source: Enrichr library LINCS L1000 Chem Pert
Set type: genes differentially expressed after treatment with a drug or compound
Resource: https://clue.io/

Up-regulated or higher (68):
- C6orf47 (chromosome 6 open reading frame 47)
- TRAPPC6A (trafficking protein particle complex subunit 6A)
- FN1 (fibronectin 1)
- ADAMTS8 (ADAM metallopeptidase with thrombospondin type 1 motif 8)
- CHRM5 (cholinergic receptor muscarinic 5)
- ITIH4 (inter-alpha-trypsin inhibitor heavy chain 4)
- MOG (myelin oligodendrocyte glycoprotein)
- CIB2 (calcium and integrin binding family member 2)
- ADD3 (adducin 3)
- IGLV2-23 (immunoglobulin lambda variable 2-23)
- AAGAB (alpha and gamma adaptin binding protein)
- ACKR4 (atypical chemokine receptor 4)
- CCNA2 (cyclin A2)
- EPN2 (epsin 2)
- PROS1 (protein S)
- HPRT1 (hypoxanthine phosphoribosyltransferase 1)
- ADCY1 (adenylate cyclase 1)
- CD93 (CD93 molecule)
- PLS1 (plastin 1)
- ECHS1 (enoyl-CoA hydratase, short chain 1)
- PTPN2 (protein tyrosine phosphatase non-receptor type 2)
- HAVCR1 (hepatitis A virus cellular receptor 1)
- EDEM3 (ER degradation enhancing alpha-mannosidase like protein 3)
- CA12 (carbonic anhydrase 12)
- AMDHD2 (amidohydrolase domain containing 2)
- IQCH (IQ motif containing H)
- ME2 (malic enzyme 2)
- CALM1 (calmodulin 1)
- CAPRIN1 (cell cycle associated protein 1)
- CXCL10 (C-X-C motif chemokine ligand 10)
- CLCN7 (Cl-/H+ antiporter 7)
- RASGRF1 (Ras protein specific guanine nucleotide releasing factor 1)
- SHTN1 (shootin 1)
- APBB2 (amyloid beta precursor protein binding family B member 2)
- PTPN13 (protein tyrosine phosphatase non-receptor type 13)
- P2RY14 (purinergic receptor P2Y14)
- CRB1 (crumbs cell polarity complex component 1)
- IFNA2 (interferon alpha 2)
- ATF7IP (activating transcription factor 7 interacting protein)
- PLSCR1 (phospholipid scramblase 1)
- DTNA (dystrobrevin alpha)
- ABCA5 (ATP binding cassette subfamily A member 5)
- PPID (peptidylprolyl isomerase D)
- CD163 (CD163 molecule)
- RAD50 (RAD50 double strand break repair protein)
- BABAM2 (BRISC and BRCA1 A complex member 2)
- ATOSB (atos homolog B)
- NR0B1 (nuclear receptor subfamily 0 group B member 1)
- PTPRB (protein tyrosine phosphatase receptor type B)
- NPM1 (nucleophosmin 1)
- NCK2 (NCK adaptor protein 2)
- NOL3 (nucleolar protein 3)
- GNAT1 (G protein subunit alpha transducin 1)
- SOS2 (SOS Ras/Rho guanine nucleotide exchange factor 2)
- TCP11L1 (t-complex 11 like 1)
- PKIG (cAMP-dependent protein kinase inhibitor gamma)
- ADO (2-aminoethanethiol dioxygenase)
- NR0B2 (nuclear receptor subfamily 0 group B member 2)
- ADH5 (alcohol dehydrogenase 5 (class III), chi polypeptide)
- HEXA (hexosaminidase subunit alpha)
- NPRL3 (NPR3 like, GATOR1 complex subunit)
- CCDC144A (coiled-coil domain containing 144A)
- RASGRP2 (RAS guanyl releasing protein 2)
- ARID5B (AT-rich interaction domain 5B)
- CCR1 (C-C motif chemokine receptor 1)
- GABBR1 (gamma-aminobutyric acid type B receptor subunit 1)
- ARFGAP2 (ARF GTPase activating protein 2)
- P2RY13 (purinergic receptor P2Y13)

Down-regulated or lower (132):
ABCC6, ABHD2, ADAM5, ADAMTS9, ADGRE3, ADI1, ADM, ADRB2, ADSS2, ALDH18A1, AMBRA1, AMD1, AMH, ANKHD1, ANKRD36BP2, APOC4, ARF5, ARL1, ARMCX5, ARSD, ARTN, ASGR2, ASH1L, ATN1, ATP5MJ,
B4GALT1, BCAP29, BCKDHB, BEX4, BLNK, BLOC1S1, BRCA2, BTN3A1, C19orf53, C2CD2, C6orf62, C7, CASP7, CCDC33, CCDC40, CCNH, CD47, CDC5L, CDKN2D, CES3, CHKB, CHRNA2, CHRNA4, CIAO3, CLEC5A,
CLK4, CNGB3, CNOT4, COA1, COBLL1, COL4A6, COX6B1, CPLANE1, CRK, CRYBB1, CX3CL1, DCP1A, DDX27, DEGS1, DENR, DUSP3, EED, EFCAB14, EHF, EIF4EBP1, FOLH1, FXYD7, GABRG2, GAL3ST1, GALR3,
GART, GAS6, GFI1B, GK, GRK3, GTSE1, GUCY1A2, HAUS6, HESX1, HGF, HLA-DRA, IL1B, IL1R1, INPP1, JMJD6, KCNK7, KDSR, KIFBP, LAGE3, LINC00652, LRRC41, LSR, MYL9, NALF2, NPEPL1,
NR4A2, NUP133, OPLAH, OXCT1, PAFAH1B3, PIP4K2B, PLEKHH3, PRDM4, PSME2, RAB27A, RAI14, RBM15B, REEP4, REEP5, RPA1, RPL39L, RREB1, RRP12, RXYLT1, SATB1, SHB, SMAD3, SMNDC1, SNCA, SPTAN1,
SRGAP3, TGFBR2, TPD52L2, TRAPPC13, TSLIG2, UBE3B, ZC2HC1C
